CHD6
Homo sapiens, CM4AI KOLF21J CRISPRi Gene Perturbation Atlas, Harmonizome

Up-regulated genes (267):
MIPEP, FGD2, ANKRD6, SLC30A4, IL18R1, SLC6A17, OLAH, ZNF691, ABCA12, MYL7, ANGPTL3, OR6J1, MB, ASPA, PATE2, CD164L2, ZNF534, LRRIQ4, KCNS3, NPFFR1, NYX, TACO1, GSDMA, BIN2, CRIPTO,
PVALEF, GNA15, RPAP2, INPPL1, TMCO2, STYXL2, IRF7, TAF9B, LRRC71, IL22RA2, VTN, GPR68, C8orf48, ITGAL, EYA4, GCNT3, CLDN16, ANKRD63, SGPP1, EVPLL, SIGLECL1, CCN6, ZPLD1, UBQLN4, NMBR,
SMIM23, WNT16, FLACC1, SPATA9, CPN2, GPX5, MAGIX, HLX, DMRT2, MOB3C, RAB20, DENND2D, ZMYND15, HES3, SPRR1B, TMEM115, KCNS1, THOC1, IL7, TUBB2A, CD8B2, GARIN1A, SEC14L1, SH3BGR, S100A14,
SCFD2, HIGD1C, CHRND, ADGRG7, ANXA2R, KLHDC8A, RSPH6A, CDHR4, ZC3H11D, HS1BP3, HLA-DPA1, VCX3B, TRIM72, TTLL10, PIK3C2G, SOHLH2, MYH8, TRH, RALY, CPB1, SUN3, GPR34, LRRC10B, KMT2B, INIP,
PLN, KCNA1, DAPL1, TAPBP, C4orf17, TAFA3, TEX53, SF3B2, PHETA1, PRB4, ITGAM, CYP27B1, WNT9B, CD177, DMRTC1, PPP1R1B, REP15, TAS2R19, OR2B6, AQP10, SLC39A4, MID2, DUSP10, MED9, KCNU1,
OTOP2, HS3ST5, SPMAP2L, C9orf50, PAX5, FRMPD2, LRCOL1, APOBEC3G, TRPV3, UGDH, CCDC177, ADAM18, NIPBL, TLR5, SIAH3, MAGED4, ITGB7, KLK7, STUM, ALOXE3, BSX, CLEC12A, RPL7L1, DIPK1C, SLC35G6,
C1QL2, MESP2, CHIT1, KLHL1, SOST, PLCXD3, PRSS21, ACTL8, FAM221B, MYBPHL, PDZRN3, C2CD4D, MPP4, LYG1, CT55, FCHO1, RTN4RL1, RIBC1, MRC1, EPHA10, JHY, ITPKA, SCNN1G, EGR2, EVPL,
PSCA, PFN2, ZNF705D, TSPAN8, NDUFA10, CXCL16, DAZAP1, CABP4, CHCT1, LRRC63, SRMS, TIPE2, PCDHA3, SH3PXD2A, RASL12, SCN10A, RHOXF2, ADAM20, MAGEB2, ZNF256, SLCO1B3, ECHDC2, COL9A2, KIF26A, PRCD,
DNAH8, GREM1, DCT, TASOR, SIDT2, DFFA, NHLRC1, ANKRD2, GATA1, ADCYAP1R1, TNNI2, PLA2G4D, APPL2, TEX46, ARHGAP8, NAT2, ST8SIA4, SAMD7, DNAI7, SPRY1, H2AC17, TIGD3, MS4A13, IL31RA, ATCAY,
ZUP1, CFAP119, COPZ2, TRMT44, OXR1, ALDH3A1, SH2D4B, IL6, TMEM225B, JAKMIP1, ZNF43, PEX13, GPR20, KLRK1, GOLM1, RIPK3, SLC13A3, DKK2, ARMC12, LGALS7B, AMH, TMEM229B, SEL1L2, BTC, OCM2,
TRIM15, SPON2, BARX1, ZNF703, IRX5, CSNK2A3, IL1B, CRHR1, EVI2A, HPGD, CPED1, CNP, HTR2A, DNAJC10, ZNF135, DAND5, SPATA22
